Guanfacine
Homo sapiens, Enrichr library Proteomics Drug Atlas 2023

Set type: proteins whose abundance changes after treatment with a compound
Resource: https://www.nature.com/articles/s41587-022-01539-0

Up-regulated or higher (147):
ACIN1, ACY1, AFG1L, ALDH1L2, ANTKMT, ANTXR1, AP4S1, AREG, ARL2BP, ATP8B3, ATXN7L1, BCL2L1, BICRAL, BMP1, BPTF, C2CD3, CALHM2, CCPG1, CD63, CDC42EP1, CDC42EP3, CEBPB, CELSR1, CFAP410, CLN3,
CNNM1, COQ10B, CTNND2, DCLRE1A, DDX4, DHFR, DMTF1, DNAAF3, DNPH1, DUSP4, ERCC8, EXPH5, F3, FBXL4, FBXW4, FGFBP1, GHITM, GREB1L, GSE1, GTF2IRD1, H1-2, HBB, HFE, HKDC1, HNRNPA1,
HS3ST1, HSPA1L, HSPG2, IGFBP6, IKZF5, IMMT, ING4, IRX4, JAK2, JOSD1, KIAA0513, KIF26A, KLF4, KRT222, LRRFIP1, LSM11, LYSMD2, MAZ, MIDN, MIIP, MLXIPL, MPV17L2, MTERF1, MVK, N4BP2L2,
NKX2-8, NUDT1, PACSIN1, PAQR7, PBX3, PCGF1, PCSK9, PHF1, PIP, PKD2, PLA2G6, PLEKHA2, PLEKHA3, PLEKHG3, PPIL2, PRMT6, PRR36, PRSS12, PTTG1IP, PUM2, PWWP2B, RAB5IF, RBMS1, RBMS2, RCAN1,
RFX2, RGS19, RHBDD1, RITA1, RNF170, RTL6, SCAI, SCARB2, SCD, SEMA3A, SEZ6L2, SH2D5, SH3D19, SLC10A4, SLC12A5, SLC1A4, SLC25A39, SLC2A3, SLC38A2, SLC7A11, SP140, SPIRE2, STC2, STK33, SYNE3,
TAB2, TBPL2, TFAP4, TM7SF3, TMEM219, TMEM39B, TNK2, TOX2, TRIM15, TRIM23, TSPAN3, VAMP8, VSIG10, ZKSCAN2, ZKSCAN3, ZNF16, ZNF362, ZNF485, ZNF512B, ZNF623, ZNF771, ZSCAN26

Down-regulated or lower (141):
ABCB11 ADCY9 ALPK3 ARHGAP44 ATG4D ATP5PF AURKAIP1 BAIAP3 BBS9 CASKIN1 CASP10 CCDC158 CCDC91 CCT6B CDC25A CDC26 CHCHD1 CLTA COA5 COX5B COX6C COX7A2 COXFA4 DEDD DEF8
DENND3 DNASE1L1 ENO1 ENTPD7 EPB41L1 FAT4 GADD45GIP1 GPR161 GTPBP10 HAUS1 IP6K2 IRF7 ITFG1 ITGA7 KMT2E LAMA3 MALSU1 MBOAT2 MCOLN2 METRNL METTL17 MRPL11 MRPL13 MRPL14 MRPL15
MRPL16 MRPL17 MRPL18 MRPL19 MRPL22 MRPL23 MRPL24 MRPL27 MRPL28 MRPL3 MRPL30 MRPL32 MRPL34 MRPL35 MRPL37 MRPL38 MRPL39 MRPL4 MRPL41 MRPL43 MRPL45 MRPL49 MRPL50 MRPL51 MRPL52
MRPL54 MRPL57 MRPL58 MRPL9 MRPS11 MRPS12 MRPS14 MRPS15 MRPS18A MRPS21 MRPS30 MRPS33 MTG1 MYBPC1 MYH13 NAP1L1 NDUFA11 NDUFA12 NDUFA13 NDUFA2 NDUFA7 NDUFA8 NDUFB3 NDUFB4 NDUFB7
NDUFB8 NDUFB9 NDUFC2 NDUFS1 NDUFS4 NDUFS5 NDUFV1 NDUFV2 NEU3 NFE2L3 NGRN PET100 PEX19 PHF12 PHLDA3 PIP5K1A PLAUR PTRHD1 RABEP2 RGL2 RNF126 SBSN SGK3 SLC26A11 SLC4A11
SMPD1 TET3 TMEM126B TMSB10 TNFRSF10D TNNC2 TP53 TRAF3 UBE2C UQCRB UQCRQ ZGRF1 ZNF12 ZNF431 ZNF8 ZNF808
